Gene set: CPC006 NCIH596 6H-akt inhibitor iv-10.0
Species: Homo sapiens
Database: Enrichr library LINCS L1000 Chem Pert
Set type: genes differentially expressed after treatment with a drug or compound
Resource: https://clue.io/

Up-regulated or higher (126):
- ABCA5 (ATP binding cassette subfamily A member 5)
- ABCA6 (ATP binding cassette subfamily A member 6)
- ADCYAP1 (adenylate cyclase activating polypeptide 1)
- AKR1A1 (aldo-keto reductase family 1 member A1)
- ALDH7A1 (aldehyde dehydrogenase 7 family member A1)
- ALPG (alkaline phosphatase, germ cell)
- ALX3 (ALX homeobox 3)
- ANKRA2 (ankyrin repeat family A member 2)
- ANKRD36BP2 (ankyrin repeat domain 36B pseudogene 2)
- ANP32A (acidic nuclear phosphoprotein 32 family member A)
- AP2S1 (adaptor related protein complex 2 subunit sigma 1)
- APOOL (apolipoprotein O like)
- ARHGAP22 (Rho GTPase activating protein 22)
- ARHGAP28 (Rho GTPase activating protein 28)
- ARHGAP33 (Rho GTPase activating protein 33)
- ARHGAP35 (Rho GTPase activating protein 35)
- ARID1A (AT-rich interaction domain 1A)
- ASB4 (ankyrin repeat and SOCS box containing 4)
- ASMTL-AS1 (ASMTL antisense RNA 1)
- ASRGL1 (asparaginase and isoaspartyl peptidase 1)
- ATG12 (autophagy related 12)
- ATP11A (ATPase phospholipid transporting 11A)
- ATP2B3 (ATPase plasma membrane Ca2+ transporting 3)
- AVP (arginine vasopressin)
- BAP1 (BRCA1 associated deubiquitinase 1)
- BATF (basic leucine zipper ATF-like transcription factor)
- BCLAF1 (BCL2 associated transcription factor 1)
- BSPRY (B-box and SPRY domain containing)
- C1orf54 (chromosome 1 open reading frame 54)
- C5 (complement C5)
- CA14 (carbonic anhydrase 14)
- CA4 (carbonic anhydrase 4)
- CACNB2 (calcium voltage-gated channel auxiliary subunit beta 2)
- CALHM2 (calcium homeostasis modulator family member 2)
- CALU (calumenin)
- CASP10 (caspase 10)
- CAT (catalase)
- CBFA2T2 (CBFA2/RUNX1 partner transcriptional co-repressor 2)
- CCDC30 (coiled-coil domain containing 30)
- CCKBR (cholecystokinin B receptor)
- CCL25 (C-C motif chemokine ligand 25)
- CD44 (CD44 molecule (IN blood group))
- CDH3 (cadherin 3)
- CEP104 (centrosomal protein 104)
- CEP170 (centrosomal protein 170)
- CFH (complement factor H)
- CGREF1 (cell growth regulator with EF-hand domain 1)
- CHD8 (chromodomain helicase DNA binding protein 8)
- CHMP4A (charged multivesicular body protein 4A)
- CLDN7 (claudin 7)
- CLN8 (CLN8 transmembrane ER and ERGIC protein)
- CMAS (cytidine monophosphate N-acetylneuraminic acid synthetase)
- COCH (cochlin)
- CST8 (cystatin 8)
- CTNS (cystinosin, lysosomal cystine transporter)
- DHPS (deoxyhypusine synthase)
- DICER1 (dicer 1, ribonuclease III)
- DKK3 (dickkopf Wnt signaling pathway inhibitor 3)
- DLGAP2 (DLG associated protein 2)
- DMAC2 (distal membrane arm assembly component 2)
- DNALI1 (dynein axonemal light intermediate chain 1)
- DSG2 (desmoglein 2)
- DYNC2LI1 (dynein cytoplasmic 2 light intermediate chain 1)
- EDA (ectodysplasin A)
- EIF1AX (eukaryotic translation initiation factor 1A X-linked)
- EMC7 (ER membrane protein complex subunit 7)
- EN1 (engrailed homeobox 1)
- ERG (ETS transcription factor ERG)
- FAM13B (family with sequence similarity 13 member B)
- FBXL12 (F-box and leucine rich repeat protein 12)
- FBXO9 (F-box protein 9)
- FOXRED2 (FAD dependent oxidoreductase domain containing 2)
- GNL3L (G protein nucleolar 3 like)
- GPR107 (G protein-coupled receptor 107)
- GPR22 (G protein-coupled receptor 22)
- GUCY1B1 (guanylate cyclase 1 soluble subunit beta 1)
- GYS1 (glycogen synthase 1)
- GZMA (granzyme A)
- H4C4 (H4 clustered histone 4)
- HDAC6 (histone deacetylase 6)
- HEMK1 (HemK methyltransferase 1, mitochondrial release factors N(5)-glutamine)
- HIC2 (HIC ZBTB transcriptional repressor 2)
- HNF4G (hepatocyte nuclear factor 4 gamma)
- HOMER2 (homer scaffold protein 2)
- HUNK (hormonally up-regulated Neu-associated kinase)
- HUS1 (HUS1 checkpoint clamp component)
- IL17RC (interleukin 17 receptor C)
- ITGA5 (integrin subunit alpha 5)
- ITGA6 (integrin subunit alpha 6)
- ITGB5 (integrin subunit beta 5)
- JPT2 (Jupiter microtubule associated homolog 2)
- JUN (Jun proto-oncogene, AP-1 transcription factor subunit)
- KARS1 (lysyl-tRNA synthetase 1)
- KCNF1 (potassium voltage-gated channel modifier subfamily F member 1)
- KERA (keratocan)
- KIF5C (kinesin family member 5C)
- LAMA4 (laminin subunit alpha 4)
- LSM14A (LSM14A mRNA processing body assembly factor)
- MNAT1 (MNAT1 component of CDK activating kinase)
- MPIG6B (megakaryocyte and platelet inhibitory receptor G6b)
- MVB12B (multivesicular body subunit 12B)
- NAXD (NAD(P)HX dehydratase)
- NEU2 (neuraminidase 2)
- NEUROG3 (neurogenin 3)
- NOTCH1 (notch receptor 1)
- NOX4 (NADPH oxidase 4)
- NPC1 (NPC intracellular cholesterol transporter 1)
- NR3C1 (nuclear receptor subfamily 3 group C member 1)
- PAGR1 (PAXIP1 associated glutamate rich protein 1)
- PATJ (PATJ crumbs cell polarity complex component)
- PAX8 (paired box 8)
- PHKB (phosphorylase kinase regulatory subunit beta)
- PTK2B (protein tyrosine kinase 2 beta)
- PTPRF (protein tyrosine phosphatase receptor type F)
- SH3BP5 (SH3 domain binding protein 5)
- TBC1D1 (TBC1 domain family member 1)
- TJP1 (tight junction protein 1)
- TRAPPC3 (trafficking protein particle complex subunit 3)
- TRIM13 (tripartite motif containing 13)
- UBE2C (ubiquitin conjugating enzyme E2 C)
- UBQLN2 (ubiquilin 2)
- UTP14A (UTP14A small subunit processome component)
- WASHC3 (WASH complex subunit 3)
- ZNF148 (zinc finger protein 148)
- ZPBP (zona pellucida binding protein)
- ZRSR2 (zinc finger CCCH-type, RNA binding motif and serine/arginine rich 2)

Down-regulated or lower (56):
ABHD2, ADGRB3, ADGRE5, AP3S2, ARHGAP26, ATP6V0A4, BIRC5, BLMH, BMP2K, CACNA1I, CD24, CEP290, CFAP20, CNOT4, CNOT6, COPE, CRIPT, CRYGC, CSGALNACT2, CSTF1, CTNNA1, DAXX, DCAF8, DDX27, EAF2,
EGFL6, ELAVL1, ERLIN1, ETF1, ETV5, EYA2, FAM53B, GABRR2, GFRA3, HPCAL4, IGFBP1, IL16, LINC00574, LYRM1, MAPK13, MAPRE2, NCAPD2, NCK2, NFKBIE, NRIP3, NRTN, PCCB, PPIA, PRDM16, PTPN21,
RAB27A, RETREG2, RNMT, SFRP1, SHTN1, SMYD3
